# DGAT2

Organism: Homo sapiens
Source: Harmonizome dataset LINCS L1000 CMAP CRISPR Knockout Consensus Signatures
Set type: gene perturbation
Association: gene-gene associations by differential expression of gene A following perturbation of gene B
Measurement: gene expression by L1000 assay

diacylglycerol O-acyltransferase 2. This gene encodes one of two enzymes which catalyzes the final reaction in the synthesis of triglycerides in which diacylglycerol is covalently bound to long chain fatty acyl-CoAs. The encoded protein catalyzes this reaction at low concentrations of magnesium chloride while the other enzyme has high activity at high concentrations of magnesium chloride. Multiple transcript variants encoding different isoforms have been found for this gene. [provided by RefSeq, Dec 2011] (NCBI Entrez Gene Database, 84649)

Increased expression (250):
SLC38A1, AZGP1, DNAJA3, CA2, UGT2B28, PHACTR2, PXDN, STC2, CHI3L1, RHOBTB3, MAN2A1, GOLGA8A, ZNF91, MGLL, SOX11, TIMP3, GATM, CXCL9, KANK1, MET, GAREM1, HMGCS2, MMP2, TGFBI, TCF4,
ANXA3, CPS1, CLU, KIF2A, BRD4, GNA11, PLAAT3, PCDH17, FABP4, CHD9, TNS3, LOXL2, SLC25A13, SCAF11, SCGB2A2, KIF5B, XIC, LYZ, PURA, STK10, ZBTB35, TLCD3A, CCL19, LMO2, PRDX2,
LIMCH1, KIF14, TSC22D2, AUTS2, SETBP1, HSD17B2, MTCL1, CPE, BHMT2, TMT1A, GNG11, SERPING1, CSF2RB, SLC35D1, ARG1, KRAS, VCAM1, S100P, DAAM1, RAB8A, AGT, SLC20A1, SRD5A1, C1QB, DUSP6,
RAP2A, ZFP36L1, CRISP3, TSPAN13, LEPR, ANKS1A, RTN4, AMOTL2, HACD3, PDPK1, SUB1, LOX, SCG5, ZMIZ1, XPNPEP1, CRP, GPR20, CITED2, ITIH3, GBP1, ANKRD11, RUFY3, TACC3, CP, NNT,
FAM13A, ANPEP, TBC1D9, SCGB1D2, KMT5B, TMCC1, CBX5, MFAP3L, DDR2, ETS2, BCL7B, RGS5, PLK1, NFIC, CUX1, CEP350, SLC38A4, CNOT7, RYBP, WWC3, IGHMBP2, NOTCH2NLA, PSCA, ZNF148, KAZN,
INHBE, HSPA1A, MTRR, TRIO, SLC39A6, TMED5, HSPA9, NNMT, KCTD5, NOTCH2, CD63, RBPMS, HHEX, NIT1, USP47, REEP1, POGK, PCSK6, IL7R, SNX7, SMARCA1, ARNT2, PAFAH1B1, MAEA, DLG1,
HYOU1, CLC, SOX9, RNF4, DOCK9, DHX15, SLC2A2, DSE, TASOR2, SPRY1, UCP2, DYNLL1, ZNF12, LYPLA1, HMG20B, RGS13, APOB, IQGAP2, ARID1A, MEST, SMARCC2, TAX1BP1, GRB14, CXCL12, KIF20A,
FZD2, TENT4A, IKZF1, CRISPLD2, KCNK3, CLOCK, SOWAHC, ASPH, MPRIP, AIM2, CDO1, RNPS1, SLC25A32, NKTR, UGT2B4, PHC2, U2SURP, C11orf24, FOXD1, ELN, DDX21, RRAGC, CDR2L, IGFBP1, MYC,
THBD, PXDC1, SKAP2, AMDHD2, ADCY9, EGR1, YAP1, APOA1, MRPS30, EXT1, PLAAT1, GRAMD2B, CCDC92, CCL21, DEPDC1, BEX3, NMU, SPRY2, CBS, ARMCX3, NAA15, TFR2, PLAGL1, TXLNA, DDX42,
KANK2, ZNF423, ARHGEF4, CDV3, DHDDS, SLIT2, RAB7A, ADIPOQ, STIP1, SUZ12, ZNF512B, WSB1, KRT7, MBNL1, CDC34, DNMT1, RUNX1T1, POGLUT2, PTBP1, WIPF1, PLEKHA5, PJA2, G0S2, SLTM, SLC1A3

Decreased expression (250):
RPS4Y1 IFIT1 IFI6 ISG15 IFITM1 OAS2 HERC6 IFI44L IFI27 MX1 IFIH1 CASP10 TUBB2A IGFBP2 IFI44 SNAP25 WIF1 USP18 RSAD2 MAL KDM5D SYT1 MX2 AOC1 EIF1AY
CEP15 RAMP1 HOPX UCHL1 ENC1 CES1 LMO3 OAS1 IFIT3 FXYD3 TSPAN1 PLN ISG20 LAMP3 ACTA2 NVL KRT5 SLC15A2 STEAP1 MSMB SCGB1A1 PTPRO UBE2L6 PRR7 ACP5
VSNL1 PCSK1N RARRES1 DDX3Y TPM2 CASP7 THBS2 MOXD1 PIP5K1B ACTG2 CRIP1 CRYBG1 CCK RAB25 SLC44A4 LPAR6 OAS3 CEACAM7 PHLDA2 CEACAM5 LGALS1 WFDC1 PARM1 ESRP1 IFI35
ERAP2 COLEC12 S100A7 CDC42EP3 HS3ST2 AHCY FERMT1 PITX3 ZNF589 RB1 MMP11 RCBTB2 CRYM PRAME MMP7 CTNNB1 ABCG2 SP110 ACP3 SERPINB6 NEBL DPEP1 EPCAM MME SFTPC
COL5A2 RIGI IKBKE IRF6 TRIM14 PRPF4 MYB TP53I3 GUCY2C DDX60 BPHL SGCB FN1 CD9 IRF7 TXN ECM1 KRT6A HERC5 DES PGC CMAHP SAT1 MMP12 RIMBP2
NFE2L3 TSPAN8 THBS1 NUDT11 RHCG MAP2K6 ENO2 GREB1 CXCL3 LCP1 DKK3 POLR1D NUDT4 OASL CLDN8 SLC47A1 ANOS1 RNH1 JAG1 AQP3 RGS10 ELF3 DOCK4 MDK BAMBI
RNASET2 TMC5 CD1A SFTPA2 LY75 LGALS9 PLCB1 TADA2A F12 CD52 CCL20 GJA1 COCH ALDH3B1 RGS4 KIAA0753 CSTA DEGS1 CRELD2 CETN2 GYPC COL21A1 RPS5 SPINT2 NFKBIE
APOBEC3G NCKAP1L BTG3 ALOX15B S100A10 DUSP22 SCNN1A DKK1 PKP1 LOXL1 RTP4 RAB11FIP1 EDEM1 S100A14 TMED9 IL27RA MLF1 NQO1 CD1B CALB1 GNG4 NFATC3 IGBP1 GABRP CREB3L1
RPL14 ANXA6 TUBA1A LAMC2 KRT13 HEY1 COG7 SFTPD SUGCT INHBA AEBP1 IL2RG CYB561 SERPINA1 CD38 LY86 CHRNA3 PAGE4 FOXG1 MALL ACP6 SPINK5 PTK7 CYP1B1 RLN1
NLRP2 FAM171A1 AREG PAMR1 ALAD SINHCAF LEFTY1 TNNT1 TDRD7 RNF43 KRT19 YBX3 DRG1 DNTT LZTS3 CLEC11A LCN2 TCEAL1 MIPEP TRAF4 AKR1C3 MAOA CST1 SP100 CLIC5

Link: https://ncbi.nlm.nih.gov/gene/84649
